PISD
Homo sapiens, Harmonizome dataset CM4AI KOLF21J CRISPRi Gene Perturbation Atlas

phosphatidylserine decarboxylase. Phosphatidylserine decarboxylases (PSDs; EC 4.1.1.65) catalyze the formation of phosphatidylethanolamine (PE) by decarboxylation of phosphatidylserine (PS). Type I PSDs, such as PISD, are targeted to the inner mitochondrial membrane by an N-terminal targeting sequence. PISD also contains a conserved LGST motif that functions as an autocatalytic cleavage site where the proenzyme is split into mature alpha and beta subunits (Schuiki and Daum, 2009 [PubMed 19165886]).[supplied by OMIM, Jul 2010] (NCBI Entrez Gene Database, 23761)

Set type: gene perturbation
Association: gene-gene perturbation associations by differential expression of gene A following perturbation of gene B
Measurement: gene expression by RNA-seq

Increased expression (566):
MEDAG, ATXN1L, TYSND1, VGLL3, SNX11, ZNF285, PREB, CORIN, STMN3, DPP7, GRN, PPIL6, C20orf203, TSPAN33, SEC14L4, MANEAL, RNF122, LINGO1, VSTM5, ABCB6, FADS3, FOXA3, LRP4, ANTXR2, NCKIPSD,
BMP7, RHBDL3, SLC27A2, BMPER, ZNF528, CHUK, TOP3B, CERS1, FAM199X, ZNF14, NUAK2, ANKRD30BL, ZNF57, PARP6, CYP4V2, GRM3, CCDC159, CNTROB, MOGS, CCDC120, SKIDA1, PLBD1, CCDC7, LHFPL1, MN1,
RASD2, MGLL, RDH10, SH3BP2, ADGRE2, HPCAL1, HTR3A, RYR2, TMEM170B, SYT11, CCDC8, TRAF1, SRRM4, ZNF414, UPK3BL1, LIPT2, ECRG4, CXCL6, DCDC1, PID1, CHMP6, ADCY8, IFIT3, CORT, H2BC11,
EFCAB10, CHST2, REDIC1, GRIA1, ZNF713, NOTCH2NLC, GRIK1, UBE2J1, BAMBI, KCP, SLC16A3, H2AC8, RILPL2, KCNJ10, MSANTD7, CIAO3, ZBTB48, CHCHD4, MED7, CCDC13, HYAL3, GOLGA6L7, SLC8B1, NUP62CL, PDZD11,
INAFM2, GABARAPL1, FAR1, DGCR8, ZDHHC16, ZBED3, SDCCAG8, WDR59, MPC1, CAD, UBR4, MSTO1, SH3BP5L, SEC24A, LXN, CTSZ, ZIC1, NAXD, TPM1, DNAJB1, BDP1, ZNF766, ZBTB25, KRABD4, C10orf88,
CYB561D2, ATP2C1, YBX2, ABHD13, SHKBP1, TFPT, DNAJC4, IZUMO4, PIGO, FER1L5, TAS2R4, DDX49, PIGA, ENPP3, ZNF16, ABCC9, MALL, DDX46, GOLGA7, KLF15, ZNF284, CISD3, KLK1, KLF11, PDE6G,
SLC30A6, CCDC68, APLN, SLC25A45, VPS11, PZP, BOLA2B, CNTNAP3, IRAK2, TNNT2, TNK1, CCDC63, DUSP15, ATG10, TFPI2, HEXIM2, LIN37, NOL3, CACNA1E, SLC15A3, PTH2, FN3K, OSBPL5, TINCR, HES4,
MBLAC1, NOXO1, PLIN5, CD276, DYRK1B, SEMA6D, ZNF200, CCM2L, BNIPL, QRICH2, RFESD, C7orf25, HAVCR2, RSPH6A, DHX58, ZNF394, PCDHB4, TP53RK, DIS3L, TTC21A, C1orf116, CXXC4, KHNYN, PGAM2, YOD1,
ZNF746, RHCE, SAPCD2, UNC93A, TNFRSF11A, ARC, TMOD1, ZNF79, BORCS6, CGAS, MINDY1, ESS2, CARMIL2, PIMREG, ARVCF, BEND7, SEMA4A, SCN4B, ZNF225, KCNQ4, PLN, TNNC2, GPR34, CC2D1B, PUS10,
STUB1, GPX2, GPX5, GET1, FAAP100, FNDC11, TENT5D, TMEM225B, GLYATL1B, NUDT4B, CFAP90, H2BC26, H4C16, DYNLT5, ZNG1F, TMSB15C, SAXO5, JHY, CATSPERZ, LOC122539214, PLAAT1, PLPPR4, EEF1AKMT3, GPRASP3, POU2AF3,
SLC66A1, CCDC163, CLBA1, PLAAT5, PHAF1, ERFE, SLC9D1, DPP4, ZNF432, PTP4A3, TMEM234, TMCO6, MTMR8, HAP1, RERG, ZNF579, INAFM1, TLR2, HBQ1, SLCO4A1, ZNF23, CHPF2, ACTA1, ACOT2, SCRG1,
CAPN13, RNASE4, MLLT6, CCDC81, IFIT5, TLE6, TFPI, WNT11, LRP12, NUBPL, SLC9A9, LZTS1, AMOT, ATP4A, VSIG1, FASTKD3, BHLHE41, GCSAM, SRPK3, NBPF14, USP49, ANO8, SLC1A4, NOMO2, GPSM1,
ANKRD13D, C1QL1, C6orf118, NELFCD, LENG9, ZFP3, KTI12, PHLDB3, SCART1, RBM48, MYOCD, ZNF688, MYO18B, STX19, KCNN1, MCAM, MCAT, FAM163A, TIGD1, NRK, NRM, ZNF784, HOGA1, SMIM24, NOX4,
ESYT1, PABPC4L, LAYN, WDR47, ADAM8, THNSL2, OSCAR, C2CD4D, TMEFF2, LOC728743, APBB3, TRIM54, TRIM52, CDH10, CDH13, TCIRG1, NIPAL2, F2RL1, KLRB1, TCTN2, TFAP2C, DPEP3, APOB, APOM, RAI1,
COL28A1, MAGEF1, CASS4, BANK1, DOC2B, HSF5, HSPB8, LIG3, KCNK7, PKD1, EFCAB6, COPS7A, CEBPE, GP6, ZFAND2A, SLC14A1, TTLL11, SMAD6, ERICH6, RHEBL1, AVPI1, ITGA5, ARHGAP27, ZKSCAN7, GRIN3A,
SIDT2, BCL6, ASXL3, SPATA18, GLIPR1, RASA4, ACTN3, MAGEL2, KLHL14, PAQR9, RAPGEF3, GLDN, SLC25A30, AGPS, CDC42EP5, CPN1, NR1D1, HLA-DQB1, EIF4E1B, LRRC27, NPM2, SLC18A2, SLC17A6, PLA2G6, HAGH,
PCSK9, SP140L, FAM151B, C2orf81, C3orf62, MYLK3, ARL13A, UBALD2, MAT1A, CFAP69, ABCB4, SPEF2, MAP6, ILDR2, MUC4, PTH2R, ZNF335, SFRP4, SLC45A1, RBM24, RRP8, TRMT44, THRB, SLC38A1, NID2,
CTSK, TMEM31, PEX11G, PLAC1, PLAC9, SYNGR2, ZNF513, AGAP5, PDCD1LG2, CNGB3, PPP4R4, ATP1A3, TP53TG5, CLCN4, RASSF7, CORO6, MMP24, COLQ, GPRIN3, BRICD5, HYDIN, COL15A1, TMEM127, TFR2, ATP2A3,
SPN, RNASEL, ZNF563, SGCD, SLC10A5, DCHS1, BIVM, DERL3, CLVS2, MPP3, CHRNB1, HBEGF, ASNS, HMX3, MAGED4, GLIS2, RGL1, ZNF799, LIPT1, HENMT1, SLC39A3, OGN, ZNF181, ZNF239, MTERF2,
SLC23A1, DIRAS3, FAM86B1, LRRC2, GSG1, GNAT2, BCHE, PARP12, FTCD, RGPD1, SLCO1B1, CA13, CA10, ARRDC1, TJP3, PNRC2, MROH2B, RDH12, ZSCAN25, NPY5R, ALAD, XYLT2, ITPKC, REEP6, MAPK8IP3,
SEC31B, FOXO6, CCNH, ZNF311, CASR, PFAS, MST1R, KCTD4, ANGPTL4, NOS3, FGF14, KIF4B, WDR72, OR13A1, C3orf49, NTSR1, GSAP, KANK4, TBC1D25, SH2D3A, ITLN2, C19orf84, CHRM3, ZNF534, ANGPTL3,
FLT4, ICAM1, MAP4K2, NEFH, ASMTL, AMPD2, PITX2, MMRN2, ALDH1A3, EYA3, TSHR, RBP2, METTL18, NOXRED1, ZBBX, IGF2BP2, DDX56, KLHL26, IL17B, GDAP1L1, DUOXA1, MMP14, TMEM215, UNC50, HSPH1,
ZNF512, ERCC3, PRPF39, SIK2, CAMK2D, SYNGAP1, GLI3, SERPINE2, CIB2, NQO2, NAE1, CCN2, ILK, MTREX, DTNB, AUTS2

Decreased expression (199):
NEURL4, CCNT2, RNF19B, ORMDL2, GAL3ST3, DEPDC4, USP1, C2orf15, ANKRD36B, HVCN1, CLDN3, ACADSB, CABYR, THAP3, DNAJC30, STARD9, ZBTB21, SAMD14, MME, ASH1L, CNNM4, FLCN, PHF13, ANKRD13B, WDR74,
PROSER2, STAC, CCDC22, CAMK1, ACSBG1, CDPF1, ELF3, RPL22L1, AKT1S1, CDH7, ARHGEF1, CFAP68, SACK1H, SH3BGRL2, STIMATE, FANK1, PITPNM1, MBD6, SHISA4, ALDOA, DNAJA4, ARL2BP, PVR, PXDNL, CDCA8,
TTYH1, PCIF1, DGKB, TMEM182, NRARP, THBS4, NUDT12, TRIM36, TRABD2B, PSMA3, SERPINB6, PIGP, HSDL1, KCNIP1, KNSTRN, SVBP, TNFRSF10D, RPS6KA1, ATG4B, CC2D2A, KDM8, TTPAL, ZNF268, CACNG6, IGSF9,
LRFN1, TTLL7, GPR39, GNG2, PAQR8, USP38, HSD17B6, RING1, GLP1R, HNRNPA1L3, FANCI, RNFT2, MYLIP, LMO7, ORC5, STARD3NL, ANKEF1, AIG1, DAB2IP, TMEM25, NECAB3, TMEM120A, HEMK2, INSYN2A, NFE2L2,
HROB, PLPPR3, SRF, CARF, PTN, VSIG10, PHLDB2, A2ML1, COG5, RANBP1, BAZ2A, PARS2, PPIL3, ST6GALNAC4, LTBP1, CEP162, UBAP1, NBDY, SLF1, KAT14, CWC22, RADIL, GPR176, KIF1C, MPLKIP,
GIT2, NFX1, R3HDM4, METTL14, SUGP1, C5orf22, MSL2, KCTD2, JUP, CBFA2T2, PAFAH1B3, LPAR3, ABHD2, DHODH, ZBED5, SPG21, DNAJB9, EXOC6, MPP1, TMEM128, MRPS6, CCZ1B, PROCA1, COX5B, UBE2H,
HAUS8, KCTD7, ZNF189, C1GALT1C1, TMEM185A, RPS24, CLEC16A, MPHOSPH6, CFLAR, MGMT, C6orf136, NEIL3, TIPIN, FAM89B, LBR, MAPK1IP1L, SYMPK, NFATC3, CCND2, DNAJB12, TLCD3A, FSAF1, LRRK1, NAPRT, ARHGAP6,
CCDC60, SHCBP1, FBLN2, CA14, ITPRIP, MED12, ZNF107, NUP210L, ASL, ZNF423, UPF2, BTG1, IKBIP, PDCL, SMAD1, LRIG2, FOXK2, RFXANK, MMP15, ECHDC2, SLC9A8, TRIM66, TMEM87A, AP1B1
